HIPK1 knockdown 96h MCF7
Homo sapiens, Enrichr library L1000 Kinase and GPCR Perturbations

Set type: genes differentially expressed after knockdown, knockout, mutation or overexpression of the named gene
Resource: https://clue.io/

Up-regulated or higher (300):
AAMDC, ABCD1, ACTL7A, ADAMTS12, ADAMTS7, ADAMTS8, ADM2, ADORA1, AGO2, AGRP, AGTR2, AKAP3, ANGEL1, ANO2, APIP, APOF, ARHGAP35, ARHGAP44, ARHGAP5, ASCL3, BAZ2B, BBS10, BCAT1, BOP1, BRD9,
BRF2, CADM3, CALCR, CCDC30, CCDC71, CCDC90B, CCPG1, CD209, CDK17, CDK3, CEBPD, CEP41, CEP70, CHRNA1, CHRNB4, CLCN4, CLEC4M, CNKSR2, CNOT4, CNR1, CPLANE1, CPVL, CRHR2, CRKL, CROCCP3,
CTDSPL, CUX2, CYSLTR2, DCAF1, DDA1, DDX4, DENND3, DKFZP434A062, DOT1L, DRC11, DTNA, EDA, EDDM3A, EFCAB6, EFNA3, EFNB1, EIF4H, EPS15L1, FAM106A, FAM131B, FAM182A, FBXW10B, FCGR2A, FFAR3, FLJ42627,
FNDC3B, FZD7, GABRB2, GABRQ, GAD2, GALNT3, GARNL3, GCNT4, GFM1, GHRH, GJC2, GLI2, GLRA2, GLYAT, GNB3, GNG13, GNRH1, GPATCH2L, GPR12, GPR173, GPR45, GPR68, GPSM3, GRIK5, GRIN2A,
GSC2, HCG26, HCN4, HDAC11, HMBS, HNF4A, HOXD11, HR44, HRH2, HS6ST1, HSP90B1, HTR1A, HUNK, ID4, IFI44L, IL22, INVS, KALRN, KCNC3, KCND3, KCNJ5, KCNK15, KERA, KIAA1654, KLF9,
KLHL22, KLHL4, KLRF1, KMT2D, KRT83, KRT84, LAMC3, LDHAL6B, LGALS8, LINC00837, LINC01565, LINC02249, LOC100505870, LOC100505960, LOC92249, LRCH4, LRRC41, LYVE1, LZTS1, MAGEB3, MAGOH2P, MAML3, MAN2A2, MANEA, MAP3K10,
MAPK8IP3, MASP2, MAU2, MCC, MCHR1, MED13L, METTL5, MGAT3, MGC4859, MIP, MMP27, MOBP, MPIG6B, MYO7B, MYO9B, NAT8B, NCOR1, NCR1, NDUFA5, NDUFA9, NFASC, NGB, NOTCH1, NPHS2, NPY2R,
NPY4R, NR5A1, NYX, OPN1SW, OR10H2, OR2J2, OR5I1, OR7C1, OSBP2, OSGIN2, OTOF, OXT, PAFAH1B1, PAPPA2, PCDH11Y, PDHX, PDPK1, PIAS1, PITX3, PKNOX2, PLA2G5, PLEKHA8P1, PLPPR4, POLR2A, POU3F3,
POU6F1, POU6F2, PPFIA2, PPP4R4, PPY2P, PRDM10, PRKACA, PRKAG2, PRKCD, PRKX, PROZ, PRPF6, PSG2, PSMD5, PSORS1C1, PTMS, QTRT1, RAB40A, RACK1, RARA, RASA2, RASL10A, RBM12B-AS1, RBMXL2, RFX1,
RFXAP, RIOK3, RIT2, RNF10, RNF40, RPL7, RSPH6A, S1PR2, SCAF4, SCN2B, SDC3, SETD3, SLC12A1, SLC25A14, SLC25A31, SLC4A5, SLC9A3, SLCO2B1, SLCO5A1, SMAD2, SMIM2, SNAI1, SNTG2, SOCS7, SPAG11A,
SPAM1, SPART, SPIN2A, SRD5A3, ST8SIA3, STAG3L4, STEEP1, SUGP2, SYT12, TAPT1, TAS2R7, TBCE, TEF, TFAP2A, TFDP2, THRA, TMPRSS4, TRDV3, TREM2, TRIM48, TRMT9B, TRPC3, TSC22D3, TSSK2, TTPAL,
TUBA8, TUFT1, UBE2W, ULK1, UMOD, URB1, UROD, USP2, VAC14, VAMP4, VAV2, VAV3, WIZ, WNK1, WRNIP1, WSCD2, ZBED8, ZFAND3, ZFHX2, ZFYVE9, ZNF282, ZNF480, ZNF692, ZNF816, ZXDB

Down-regulated or lower (300):
MAGEC2, CA5BP1, ABRAXAS2, PRKAA2, KATNB1, CYP4F8, PAGE1, CSTF2, TSPAN32, GIGYF2, LZTR1, CHAF1B, TTC23, CD300C, AKAP10, LRRC75B, PIGH, TMCO1, PDSS2, SYDE1, TMEM123, TRPC4AP, TFR2, UBE3C, STMN1,
ATG4B, ATXN3, ART3, PBOV1, PSD4, PIAS4, IL5, P3H4, EMC9, SORBS3, CNPY2, ZFP64, TPRA1, COPS5, CCDC198, AKAP4, PHOX2A, EXOSC2, PHB2, RETREG1, KCND1, ATRN, NCLN, LSM12, LPCAT3,
APEX2, KSR1, XPA, SPOUT1, U2SURP, TCL6, ME3, MUC6, RRAGD, VIP, RPS4X, FAM66D, GSDMD, ATXN3L, ANGPT4, TSSC4, B3GAT3, PYHIN1, EPB41L2, ZNF324B, RPL23A, PAOX, MED16, ZSCAN5A, RMND5B,
SNCB, EML3, OGG1, EIF2B5, ZNF384, ITGA5, XKR8, VWA7, EXOG, ZDHHC3, F12, AOAH, BMP2K, GPR65, ENDOU, LRP1B, CCDC87, PCGF2, TRPA1, RBPJL, LSM3, UROS, LOC100287590, RGR, USP8,
CRAT, CPEB3, NOC2L, APOL3, GINS3, DHTKD1, RXRB, TUFM, BPTF, PARG, MRPS11, AK5, ICMT, SPEF1, PKD2L1, NFKB2, ETV2, EXOSC9, FGF6, LIMS2, OAZ1, S100A4, YTHDF3, TADA3, GRN,
POLR2K, ZNF747, SLC35B1, SULT4A1, KIF25, RPS27, MPV17, PAX7, NDUFB1, APOBEC2, HMGXB3, KIF15, MED8, MTHFR, OR7E156P, CRYZ, TGIF2, PIN1, DOCK5, UCP3, FOXB1, SNRPD3, NCKIPSD, NECAB3, TP53AIP1,
MGAT2, IRGC, PRR7, MGAT4B, GEMIN7, PCYT2, NEK1, ARMC7, YIPF1, CALR, TMEM151B, BFSP1, GNG3, UPK3A, ATP6V1D, MIIP, RFPL2, RNFT2, ITGA3, TTPA, PHF11, WRAP53, LTBR, FTSJ1, GSN-AS1,
COPG1, OPA3, RAB40B, SIPA1, ZRSR2, PDK2, LOC100130331, FOXD2, EXOSC4, DOP1B, RPS18, SAFB, NUDT7, TWF2, RTCA, SPHK2, RIF1, OGFOD2, RPLP1, KIR2DS5, ENO3, RPP30, NAA15, CRY2, ITGAE,
ZKSCAN3, TMEM212, CRYL1, CCNE2, GLP1R, DDX28, HACD3, COPZ1, CSF2, PPP5C, FASTKD5, MINDY3, ELL2, THRAP3, RAD9A, CARD9, PI4KB, LGALS13, VPS33B, PHLDB1, PMCH, DHRS7, SLC38A12, TIMM50, NOP16,
LSR, RPL35A, COQ3, SMYD5, PRLH, TRAPPC8, OSBPL3, RPL32, HDAC1, XPNPEP1, PRSS1, PCDHA2, GPATCH1, HDAC4, CACNG4, PPFIA4, C2CD5, DCLK2, POMT2, CEMP1, ARHGEF1, ARID4B, RNF13, FGF23, SMIM14,
TOP3A, ODC1, YJU2, EIF2B1, TOP3B, CHUK, NUP210, CLN5, NCAPH2, MPHOSPH10, NRG2, LLGL2, HCFC1, ENOPH1, NABP2, SDHAF1, FNTA, STAMBP, VWA8, PPP3CC, MISP, TRIM26, CDH18, PSMD11, IDI1,
NPDC1, TRBV10-2, HMGA2, TMED1, SPRED2, UBE4A, RPLP0, ZMYND8, SENP5, FAAP100, AP1S1, INTS5, STX17, NDUFS8, REG1CP, ABCF3, CCDC40, SAR1A, STUB1, ADARB2, POLRMT, SCN11A, ERF, MAGED1, CRYGB
